Expression In HSALR 20B Myotonic Dystrophy Mice Treated With ASO 445236 Vs WT Mice GSE38962
Homo sapiens, Enrichr library HDSigDB Human 2021

Study: GSE38962
Set type: gene signatures collected for Huntington's disease research
Resource: https://www.hdinhd.org/

Genes (166):
ABCA6, ABCA8, AFMID, AMHR2, ANGPTL1, AOC2, AP2A1, APOO, ARMH4, ATRIP, AVIL, BHLHE22, BMP1, CACNA2D3, CAVIN3, CCL8, CCR9, CD68, CEACAM1, CEACAM5, CEACAM6, CEACAM7, CHIA, CHIC2, CHRNG,
CLU, CNTNAP2, COX7B2, CPD, CPNE2, CPSF6, CTSK, CXCL12, CYP20A1, DEFA5, DFFA, DKK3, DMRTC1, DMRTC1B, DYRK1B, ELK4, ENOX2, EPN1, EPS15, FAM204A, FBXL13, FUT8, FYCO1, GBA2, GCA,
GDNF, GHSR, GOLGA2, GPNMB, GTF3C4, H2AC4, H2AC7, H2AC8, HACD1, HAL, HDC, HOXD8, HS3ST1, HSPA2, HTRA1, IFT122, IFT70A, IFT70B, IGSF5, IL18, IRF5, KCNAB1, KCNC4, KCNH2, KLHL23,
KLRB1, LAT2, LGALS3, LIMS2, LPAR6, LRP11, LTBP4, LY9, LYZ, MAP3K7CL, MARS1, MDH2, METTL6, MID1IP1, MLEC, MMP10, MMP3, MMP9, MRPL43, MYH8, MYL4, NCBP3, NEK3, NEU2, NID1,
NID2, NKX2-1, OR4C6, OR6B2, OR6B3, OSBPL10, OVGP1, P2RX1, PCDHB5, PDLIM2, PDXDC1, PDXDC2P, PER1, PLD3, PLEKHB1, PMS2, PRPF40A, PSG1, PSG3, PSG4, PSG6, PSG7, PSG8, PSG9, PTPRE,
RBMX, RFXAP, RIPK2, SELENOI, SEMA3B, SEPTIN8, SERPINI1, SGK1, SIPA1L1, SLC23A3, SLC25A33, SLC66A1, SLN, SMYD2, SOCS2, SPACDR, SPAG5, ST6GAL1, SYTL2, TADA3, TDRP, TGFB1I1, TIMM10B, TLE4, TMEM132A,
TMEM51, TMTC1, TOPBP1, TPST1, TREM2, TSR2, TTC7A, UAP1L1, UCHL1, USP4, VASH1, VAV3, VGLL4, VLDLR, VMP1, ZG16B
